Up-regulated Genes In Hippocampus Of HD Q175 Mice PMID26900923
Mus musculus, Enrichr library HDSigDB Mouse 2021

Study: PMID:26900923
Set type: gene signatures collected for Huntington's disease research
Resource: https://www.hdinhd.org/

Genes (391):
Abca6, Abca7, Abhd1, Acot1, Acot7, Acsm5, Acy3, Ada, Adam19, Adamts2, Adcy5, Adgrg1, Adi1, Afmid, Agps, Aig1, Alcam, Aldh3a2, Anapc2, Anapc5, Angpt1, Anln, Ano2, Antxr2, Anxa7,
Apod, Arhgap24, Arhgdia, Arl10, Asl, Atad2b, Atp6v1b1, Atp9a, Baiap3, Bche, Brinp3, Brs3, Bscl2, Bub3, Cacna1g, Calcr, Camk2d, Camk2n2, Capn5, Carhsp1, Casr, Cbx4, Cbx8, Ccdc88b, Cd151,
Cd200, Cd36, Cd82, Cd99l2, Cdc42ep1, Cdhr1, Cdk18, Cdkn1c, Cdr2, Cerox1, Cfap221, Cgref1, Chdh, Chl1, Cidea, Cited2, Cldn14, Clec1a, Clec9a, Cmpk2, Cnih3, Cobll1, Col16a1, Col5a2, Col9a2,
Commd7, Cpox, Cpt2, Cracd, Ctbp2, Ctnna1, Ctnnb1, Ctsl, Cul7, Cybrd1, Cygb, Cyp27a1, Cyth1, Dclk3, Dhrs1, Dixdc1, Dnah5, Dnpep, Dock11, Dpysl5, Drc1, Dusp15, Dusp26, Ece2, Edil3,
Efemp1, Efnb3, Ell2, Emilin2, Enpp6, Epb41l4a, Etnk2, Evi2a, Fabp7, Fah, Fam219b, Fam222a, Fbxo3, Fez2, Fgf1, Fhl1, Fibin, Fkbp14, Flii, Flot1, Fmnl2, Folh1, Foxp2, Frmd5, Frzb,
Fstl5, Fuz, Gab2, Gabrq, Galnt11, Gap43, Gda, Gdi1, Gfra1, Gfra2, Gjb1, Glra2, Glra3, Gltp, Gnai1, Gnai2, Gnb4, Gng11, Gng12, Gng4, Gpc3, Gpr155, Gpsm1, Grb14, Grhpr,
Grik3, Grk4, Gsn, Gucy2f, Hcn3, Hhip, Hoxc6, Hpcal1, Hsdl2, Htr5a, Htr7, Ido2, Ift80, Igfbp2, Igsf1, Il27ra, Ilk, Ints4, Irs4, Isoc1, Kcnf1, Khnyn, Kiz, Klhl13, Klhl5,
Kptn, Lhpp, Lonp2, Lrrc3, Lrrn1, Lrrn3, Lrrtm2, Lta4h, Lum, Lyn, Lypd1, Macrod1, Maged2, Magel2, Mapk3, Marchf8, Marcks, Masp1, Mb21d2, Mcub, Meis1, Met, Mettl26, Mgat5b, Mief2,
Mindy1, Mrap2, Mrgpre, Mrpl33, Msh3, Myef2l, Myl6b, Myo1h, Myt1, Nagk, Nalcn, Neo1, Nfe2l3, Nfya, Nipal3, Nod1, Nrp2, Ntsr1, Nyap1, Olig1, Olig2, Onecut1, Onecut2, Oprl1, Osbpl5,
Otogl, Oxsr1, P2rx5, Pafah1b3, Parm1, Parp12, Parp4, Pax2, Pcdh10, Pcdh11x, Pcdh15, Pcdh19, Pcdhgb6, Pde1c, Pde4b, Pdlim5, Pgm5, Phactr2, Plagl1, Plce1, Plch1, Plcz1, Plekhb2, Plpp2, Plppr1,
Plscr4, Plxna3, Plxnc1, Pnck, Ppp1r14a, Ppp1r3b, Prkacb, Prkcq, Prmt2, Prokr2, Prpsap1, Prrg1, Prrg3, Prune2, Psat1, Ptprf, Ptprk, Ptpro, Rab9b, Racgap1, Rad21, Rbm28, Rbm43, Rcan3, Rcn1,
Rdx, Rell1, Rftn1, Rhbdf1, Rimklb, Rit2, Rnd2, Rnd3, Rnf180, Rnf43, Rngtt, Rnpep, Rprm, Rps6ka4, Rps6ka5, Rragb, Rrm2b, Rspo1, Rsu1, Rtkn2, Rtl3, Rtl8a, Rwdd3, Rxrg, S100b,
Samd14, Scaper, Sccpdh, Scml4, Scn3a, Scn7a, Scn9a, Sdc2, Sec24d, Sema3a, Sema4d, Serinc5, Sfmbt2, Sgpp2, Sh3gl3, Sh3kbp1, Shroom1, Sirt2, Skap2, Sla, Slc10a7, Slc25a27, Slc45a3, Slc5a6, Slc6a15,
Slc9d1, Slco3a1, Slitrk1, Smoc1, Sncaip, Sorcs1, Sostdc1, Sox8, Spats2l, Spint2, Spon1, Sppl3, Sptssa, Srd5a1, Sstr1, Stat6, Stc1, Stpg1, Styk1, Syt9, Tacc2, Tal1, Tbc1d9b, Tcf12, Tekt1,
Tert, Tex15, Tgfa, Timm22, Timp2, Tmc3, Tmeff1, Tmem132e, Tmem163, Tmem209, Tmem215, Tmie, Tmprss5, Tmtc1, Tmtc4, Trak2, Trib2, Trmt2b, Trpa1, Trpc7, Trpv2, Tuba1a, Tyrp1, Uba3, Ube2e1,
Ucn3, Usp11, Vat1, Wdr41, Wdr6, Wiz, Wls, Wnt16, Wnt7b, Wsb1, Xpr1, Zbtb8b, Zcchc12, Zcchc24, Zfp57, Zscan2
